# RP5-1103G7.4-ASO_G0225377_05-DEGs (part 2 of 2)

Organism: Homo sapiens
Source: Enrichr library FANTOM6 lncRNA KD DEGs
Set type: genes differentially expressed after knockdown, knockout, mutation or overexpression of the named gene
Resource: https://fantom.gsc.riken.jp/6/

Down-regulated or lower, continued:
ASPM ATAD2B ATAD3A ATAD3B ATF6 ATF7-NPFF ATG4C ATG7 ATL2 ATP1A1-AS1 ATP2A1-AS1 ATP2B4 ATP6V0A2 ATP6V1E2 ATP8B1 ATP9A ATPAF2 ATXN1 ATXN10 ATXN1L AUH AUNIP B3GALT5 B3GNT9 B4GALT1
B4GALT2 B4GALT7 BAALC BACE2 BAD BAIAP2L1 BASP1 BATF3 BAZ1B BBS2 BBS9 BBX BCAP31 BCAS2 BCAS3 BCKDHA BCKDHB BCL2L12 BCL9L BDNF BEND6 BICC1 BICRA BIRC5 BLOC1S5
BLOC1S5-TXNDC5 BMAL1 BMAL2 BNC2 BRCA1 BRCA2 BZW2 C10orf143 C12orf75 C16orf95-DT C19orf47 C19orf73 C1orf174 C1orf198 C21orf58 C22orf39 C2CD2 C3orf70 C4orf46 C5 C9orf40 CAB39 CABIN1 CACHD1 CACNA1A
CACNA1C-IT2 CACNA2D3 CADM1 CADPS CADPS2 CALU CAMK2G CAMK2N2 CAMK4 CAMKMT CAMTA1 CAND2 CAPN1 CARHSP1 CARMIL1 CASC2 CASD1 CASK CASP8AP2 CASTOR1 CASTOR3P CATSPER2P1 CBLN3 CBS CBX2
CBX7 CBY1 CCDC102B CCDC12 CCDC136 CCDC138 CCDC14 CCDC144BP CCDC149 CCDC15 CCDC159 CCDC171 CCDC18 CCDC34 CCDC50 CCDC80 CCDC91 CCM2 CCNA2 CCNB2 CCNE1 CCNE2 CCNF CCNL2 CCNY
CCSAP CD58 CD82 CDC25A CDC25C CDC45 CDC50A CDC7 CDCA2 CDCA3 CDCA5 CDCA8 CDH11 CDH13 CDH2 CDH4 CDIN1 CDK10 CDK19 CDK2AP2 CDK5RAP2 CDKAL1 CDKN2B-AS1 CDKN2C CDKN2D
CDKN3 CDYL CELF2 CEMIP CENPK CENPL CENPM CENPP CENPQ CENPS CENPS-CORT CEP112 CEP128 CEP131 CEP152 CEP192 CEP72 CEP78 CEP85L CEPT1 CERK CERS6 CFAP20DC CFAP410 CFAP44
CFDP1 CFH CGGBP1 CHAF1A CHCHD6 CHIC1 CHMP3 CHMP4B CHMP6 CHN1 CHPF2 CHRM2 CHRM3 CHROMR CHST12 CHSY1 CHTF18 CIAPIN1 CKAP2 CKAP2L CLCN5 CLEC16A CLEC2D CLEC3B CLIC4
CLIP2 CLMB CLMP CLPB CLPTM1L CLYBL CMC1 CMSS1 CMTM4 CNKSR3 CNNM2 CNOT1 CNOT11 CNOT8 CNTN3 CNTRL COA6-AS1 COG5 COL12A1 COL13A1 COL16A1 COL1A1 COL1A2 COL21A1 COL24A1
COL27A1 COL4A1 COL4A2 COL5A1 COL5A2 COL5A3 COL6A1 COL6A3 COL7A1 COL8A1 COL8A2 COLGALT1 COMMD1 COPG2 COPS7B COQ7 COX10-DT CPAP CPD CPED1 CPM CPS1 CPSF1 CPSF2 CPT2
CRACR2A CRAMP1 CREB3L2 CREB5 CRELD2 CRIM1 CRPPA CRTC1 CRYBB2P1 CRYZL2P CSMD2 CSNK2A2 CSRP2 CSTPP1 CTDSPL CTDSPL2 CTHRC1 CTIF CTNNA1 CTNNBL1 CTNND1 CTU2 CWC27 CXCL12 CYC1
CYP1B1 CYP27A1 CYP7B1 CYTOR DAB1 DACT1 DARS2 DBF4B DBNL DCAF10 DCAF5 DCAKD DCBLD1 DCHS1 DCLK2 DCLRE1A DDIAS DDX11-AS1 DDX39A DDX49 DECR1 DENND2C DENND3 DEPDC1 DET1
DGCR8 DGKD DHFR DHX29 DIAPH2 DIAPH3 DICER1-AS1 DIP2A DIP2B DIP2C DIRAS1 DIS3L2 DKK3 DLEU2 DLG5 DLGAP5 DM1-AS DMTF1 DMWD DMXL1 DNAAF5 DNAH5 DNAJC1 DNAJC10 DNAJC13
DNAJC16 DNAJC21 DNAL4 DNHD1 DNM1 DNM3 DNMT1 DNMT3A DNMT3B DOCK1 DOCK10 DOCK2 DOCK5 DOCK6 DOCK7 DOP1B DOT1L DPH6 DPM1 DPP4 DPP9 DPY19L3 DPY19L3-DT DPYD DRC8
DROSHA DSCC1 DSEL DSN1 DTL DUSP7 DYM DYNC1I2 DZIP1 DZIP1L E2F1 E2F2 E2F3 E2F8 EBF1 EBF3 ECH1 ECHDC2 ECHDC3 EDEM3 EEF1E1 EEFSEC EEIG1 EEPD1 EFCAB11
EFEMP1 EFNA5 EFNB2 EFNB3 EFR3A EGR1 EHBP1 EIF2B1 EIF4ENIF1 EIPR1 ELFN1 ELFN2 ELN ELOVL2 ELOVL5 ELP4 EML1 ENAH ENPP1 ENPP2 ENTPD3-AS1 ENTPD4 ENTPD6 EOLA1-DT EPB41L1
EPB41L2 EPB41L3 EPHA3 EPHA4 EPHB2 EPM2A EPS15 ERBIN ERC1 ERCC6L ERGIC1 ERI3 ERV3-1 ERV3-1-ZNF117 ETHE1 ETV6 EVA1A EVC2 EVI5 EVI5L EVL EXO1 EXO5 EXOC2 EXOC4
EXOC6B EXT1 F3 FAAP100 FAF1 FAM111B FAM114A1 FAM120A FAM120B FAM133B FAM151B FAM171A1 FAM185A FAM20C FAM228B FAM86HP FANCA FANCB FANCD2 FANCG FANCI FARP1 FARS2 FAT4 FBF1
FBLN5 FBLN7 FBN1 FBN2 FBRSL1 FBXL17 FBXL7 FBXO36 FBXO43 FBXO45 FBXO5 FBXW8 FCHSD2 FCRLB FEN1 FENDRR FGD5-AS1 FGF1 FGFRL1 FGGY FHL1 FKBP5 FKTN FLJ12825 FLNA
FMN2 FMNL2 FN3KRP FNDC1 FNDC3B FOXC1 FOXF1 FOXF2 FOXM1 FOXN3 FOXP2 FOXRED1 FRA10AC1 FRG1-DT FRMD5 FRY FSIP2-AS2 FST FTO FTX FUBP3 FUT8 FYN FZD7 GAB2
GABBR1 GABPB2 GALNS GALNT10 GALNT18 GALNT2 GAN GARNL3 GAS2L3 GAS6 GAS7 GATB GBE1 GCC1 GCDH GDAP2 GEMIN7 GFM2 GFOD3P GFPT2 GGA3 GGT7 GIGYF1 GIGYF2 GINS2
GINS4 GIPC2 GJC1 GLI1 GLI2 GLI3 GLI4 GLIS1 GLRX3 GLTP GLUD1P3 GMCL1 GMDS GMPPB GMPS GNA12 GNAQ GNAS-AS1 GNPTAB GNPTG GOLGA1 GOLGA3 GOLGA4 GOLGA5 GOLIM4
GOLPH3 GORASP2 GPAT3 GPATCH11 GPC4 GPC6 GPHN GPHRA GPHRB GPR153 GPR176 GPR39 GPRASP1 GPSM2 GPT2 GPX7 GRB10 GRIA1 GRIK2 GRK3 GRK6 GRTP1 GSDMB GSDME GSTCD
GTF2IP4 GTF3C4 GTSE1 GUCY1B1 GULP1 GUSBP11 GUSBP2 GUSBP5 H1-1 H1-2 H1-3 H1-4 H1-5 H2AC11 H2AC13 H2AC20 H2AC21 H2AC6 H2AC7 H2AX H2AZ2 H2BC11 H2BC13 H2BC15 H2BC18
H2BC21 H2BC4 H2BC5 H2BP1 H3-7 H3C12 H3C15 H3C4 H4C11 H4C16 H4C3 H4C8 HACE1 HARBI1 HASPIN HAT1 HAUS3 HAUS5 HBS1L HCFC1 HCFC2 HDAC3 HDAC4 HDAC5 HDAC6
HDAC8 HDGFL2 HECTD2 HEG1 HELLS HERC2P9 HERC4 HGSNAT HHIPL1 HIBADH HIKESHI HILPDA HIPK2 HIRA HIVEP3 HLCS HM13 HMBOX1 HMCN1 HMGN3 HNRNPR HOXA10 HOXA13 HPF1 HS2ST1
HS3ST3A1 HS6ST1 HSD17B12 HSPA12A HSPA5 HTT IAH1 ICAM3 ICMT ID1 IFT122 IFT140 IFT172 IFT20 IFT27 IFT70B IFT74 IFT80 IFT81 IGDCC4 IGF1R IKZF4 IL1R1 IMMP1L INCENP
INHBE INPP4A INPP5A INPP5F INSYN1 INTS14 INTS15 INTS8 INVS IPO11-LRRC70 IPO8 IPO9 IQCC IQCE IQSEC1 ISM1 ITFG1 ITGA4 ITGAV ITGB3 ITGBL1 ITPK1 ITPR2 JADE3 JAK1
JAZF1 JTB KANTR KAT6B KATNAL2 KATNB1 KATNBL1 KATNIP KCND3 KCNH1 KCNMA1 KCNN2 KCNQ1OT1 KCNQ5 KCTD17 KCTD3 KDM4B KDM4C KHDC1 KIAA0319L KIAA0513 KIAA0825 KIAA1328 KIAA1614 KIF11
KIF13B KIF14 KIF15 KIF16B KIF18A KIF23-AS1 KIF24 KIF26B KIF3C KIF4B KIFBP KIFC1 KIRREL1 KLHDC1 KLHL13 KLHL26 KLHL29 KMT2C KMT5C KPNB1 KPTN KRT10 L2HGDH LAMA2 LAMC1
LAPTM4A LARGE1 LCLAT1 LCMT1 LDB2 LDLRAD3 LDLRAP1 LEF1 LEMD2 LFNG LHFPL2 LHFPL6 LHPP LIG1 LIG3 LIMK1 LIMS2 LIN7A LIN7B LINC00667 LINC00673 LINC00937 LINC01278 LINC01372 LINC01376
LINC01535 LINC01572 LINC02175 LINC02210 LINC02593 LMAN1 LMBR1 LMF2 LMNB1 LMNB2 LMO7 LMOD1 LNPK LOC100130207 LOC100130691 LOC100288637 LOC100289473 LOC100506403 LOC101927480 LOC102723728 LOC105369147 LOC105372522 LOC105376156 LOC124900254 LOC124902718
LOC124904942 LOC374443 LONP2 LOXL2 LOXL4 LPAR1 LPIN2 LRCH1 LRFN3 LRIG1 LRP11 LRP6 LRR1 LRRC14 LRRC15 LRRC32 LRRC41 LRRC45 LRRC51 LRRC59 LRRC74BNL LRRK1 LSAMP LSM3 LSM4
LTBP3 LTBP4 LUC7L2 LYRM4 LYSMD4 LZIC LZTFL1 LZTS3 MACF1 MACO1 MACROD1 MACROH2A2 MAD1L1 MAD2L1 MAD2L2 MAF MAF1 MAGED1 MAGOH MAMLD1 MAN1A1 MAN1A2 MAN1C1 MAN2C1 MANF
MAP2 MAP2K5 MAP2K6 MAP3K1 MAP3K2 MAP3K4 MAP4 MAP4K4 MAPK14 MAPK9 MAPKAPK2 MAPKAPK5 MAPRE2 MAPRE3 MARCHF6 MARF1 MARK3 MARK4 MASP1 MAST2 MASTL MATN1-AS1 MATN2 MBD3 MBD5
MBNL3 MBOAT2 MBTD1 MBTPS1 MCM10 MCM2 MCM3 MCM4 MCM6 MCM8 MCM9 MCRIP1 MCTS2 MCUB MDFIC MDN1 ME1 ME3 MECOM MED14 MED22 MED26 MED27 MED30 MEF2C
MEG3 MEIS2 MEIS3 MELK MELTF-AS1 METTL15 MEX3D MFHAS1 MGAT5 MGAT5B MICAL2 MICAL3 MICALL2 MID1 MIER2 MIOS MIR1915 MIR1915HG MIR199A2 MIR3143 MIR3677HG MIR4435-2HG MIR4479 MIR4767 MIR4999
MIR574 MIR924HG MIR99AHG MIRLET7BHG MIS18A MKI67 MKRN1 MLLT3 MLXIP MMAB MMD MMS22L MNAT1 MNS1 MOGS MON2 MORN1 MPND MPP2 MPP3 MPRIP MPV17L MPV17L2 MRE11 MRM2
MRPS27 MRTFB MSC-AS1 MSH5 MSH5-SAPCD1 MSL2 MSRA MSRB3 MSX2 MTBP MTCL1 MTHFD1L MTM1 MTMR1 MTOR MTR MTRF1 MTURN MUTYH MVB12B MXRA5 MXRA7 MYBL1 MYBL2 MYCBP
MYEOV MYL6B MYLK MYO10 MYO1D MYO5A MYO9A MYO9B MYPOP MZF1 MZF1-AS1 N4BP1 NAALADL2 NACC2 NANS NAV2 NBAS NBEA NBEAL2 NBPF3 NCALD NCAM1 NCAPD2 NCAPG2 NCAPH2
NCK2 NCKAP1 NCKAP5 NDFIP2 NDOR1 NDST1 NDUFAF2 NEDD1 NEGR1 NEK10 NEK4 NEK6 NEK7 NELFB NEMP1 NEMP2 NF2 NFIA NFIB NFKB1 NHLRC2 NHS NHSL2 NICN1 NID2
NIPAL2 NLGN1 NLK NLRC5 NOMO3 NPDC1 NPHP4 NPL NPLOC4 NR1D2 NR2C2AP NR2F2 NR2F2-AS1 NR3C1 NREP NRF1 NRGN NRIP1 NSD2 NSD3 NSFL1C NSMAF NSMCE2 NSUN5P1 NSUN6
NT5DC2 NTF3 NTM NTMT1 NTNG1 NUBP2 NUBPL NUCB1 NUCB2 NUDT19 NUF2 NUP214 NUP43 NUP54 NUP93 NUS1 NXN NXT1 OAF OIP5 OLFM2 OLFML2A OLFML2B OPCML ORC5
ORMDL1 ORMDL3 OSBPL10 OSBPL3 OSBPL5 OSMR OSR2 OTUD5 P3H1 P3H2 P3H4 P4HA2 PAAF1 PABIR2 PACS1 PACS2 PAFAH1B1 PAG1 PAK4 PALM2AKAP2 PAM PAN2 PAN3 PAPSS1 PAQR3
PAQR5 PARD3 PARD3B PARP11 PARP6 PARPBP PARVA PASK PAWR PAX8-AS1 PAXBP1 PBK PBX1 PCCA PCDH10-DT PCDH18 PCDHGA11 PCDHGA7 PCDHGB4 PCGF3-AS1 PCK2 PCNX2 PCNX3 PCNX4 PCSK7
PDE1A PDE1C PDE4D PDE5A PDE8B PDGFC PDGFD PDGFRB PDIA4 PDSS2 PDZD8 PDZRN3 PEAK1 PEDS1 PEDS1-UBE2V1 PER3 PEX1 PEX10 PEX13 PEX26 PFKL PGAP3 PGBD1 PGM5 PGP
PGRMC2 PGS1 PHACTR1 PHF10 PHF19 PHF2 PHKB PHYKPL PI4KA PID1 PIEZO2 PIGG PIGK PIGM PIGN PIGQ PIGU PIK3C2B PIK3CB PIK3R2 PILRB PIM1 PIM2 PINK1 PIP4K2A
PIP5K1C PITPNB PITPNC1 PITPNM2 PITPNM3 PITX1-AS1 PJA1 PJA2 PKD1 PKD1P6 PKD2 PKIA PKP4 PLA2G6 PLCB4 PLEKHG1 PLEKHM1 PLEKHO2 PLGRKT PLK4 PLPBP PLPP1 PLXNA1 PLXNA2 PMEPA1
PMP22 PMS2P4 POC1A PODN POFUT2 POGZ POLA1 POLD1 POLD3 POLE POLN POLQ POLR1HASP POLR2J POLR2J2 POLR2J3-UPK3BL2 POLR2J4 POLR3B PON2 POPDC1 POT1 PPARA PPARD PPFIBP2 PPM1B
PPP1R12B PPP1R14B PPP1R37 PPP1R3C PPP1R3F PPP2R1B PPP2R3C PPP2R5A PPP2R5C PPP2R5E PPP6R1 PRADC1 PRAF2 PRC1 PRELID2 PRH1-TAS2R14 PRIMPOL PRKACA PRKACB PRKCA PRKCH PRKD3 PRKDC PRKN PRPF18
PRR11 PRR4 PRRX2 PRSS12 PRSS23 PRUNE2 PSAP PSMB2 PSMG3 PTAR1 PTDSS1 PTEN PTGER2 PTGIS PTGR3 PTK2 PTK7 PTMS PTOV1-AS1 PTPMT1 PTPN13 PTPRA PTPRF PTPRG PTPRG-AS1
PTPRJ PTPRM PTPRU PUDP PUM2 PWWP3A PXDC1 PXK PXMP2 PXYLP1 PYCR1 QSER1 QTGAL QTMAN R3HDM1 R3HDM2 RAB11B-AS1 RAB11FIP3 RAB12 RAB15 RAB40C RABEP2 RABEPK RABL6 RAD18
RAD51 RAD51B RAD51D RAD54L RAD54L2 RALGAPA2 RALGPS1 RAMP1 RANBP3 RAP1A RAP1GDS1 RAP2C-AS1 RAPGEF1 RAPGEF6 RASA3 RASGRP3-AS1 RBBP8 RBKS RBL1 RBL2 RBM26 RCAN2 RDX RECK RECQL4
RELB RER1 REV3L RFC2 RFC3 RFC4 RFC5 RFT1 RFWD3 RFX2 RGL1 RGL3 RGN RGS20 RIC1 RIPOR2 RIPOR3 RMI2 RNASEH2B RNF103-CHMP3 RNF121 RNF126 RNF144A RNF150 RNF157
RNF166 RNF180 RNF34 RNFT2 RNLS RNU5E-6P ROBO1 ROBO2 ROR1 RORA RP9 RPGR RPL3 RPL39L RPS6KA2 RPS6KA3 RPS6KL1 RPTOR RRAS2 RRM2 RSRC1 RTEL1 RTEL1-TNFRSF6B RTTN RUSF1
RXRA RYK S1PR3 SAAL1 SACK1D SACS SAMD11 SAMD12 SAMD4A SAMD5 SAP30L SAPCD2 SAYSD1 SBF2 SC5D SCAMP1 SCAP SCARA3 SCFD1 SCFD2 SCHIP1 SCMH1 SCML2 SCOC-AS1 SCUBE3
SDC2 SDC3 SDF2L1 SDHAP1 SDHAP2 SDHAP4 SDK1 SEC61A2 SEL1L SELENON SEMA3A SEMA3C SEMA5A SENP2 SENP3 SENP5 SEPTIN11 SEPTIN2 SEPTIN7P2 SERGEF SERPINE1 SERPINE2 SERPINH1 SETBP1 SETD2
SETD3 SFMBT1 SFSWAP SFXN2 SFXN5 SGCD SGCE SGO1 SGSM2 SH2B3 SH3BGR SH3BP2 SH3GL1 SH3GLB2 SH3RF3 SH3YL1 SHB SHCBP1 SHLD2 SIL1 SIM1 SIPA1L2 SIPA1L3 SIRAL2 SIVA1
SKA1 SKA3 SKAP2 SKI SLC10A7 SLC16A1-AS1 SLC16A7 SLC20A1 SLC24A1 SLC25A13 SLC25A16 SLC2A13 SLC35D4 SLC35E1 SLC38A10 SLC38A11 SLC38A12 SLC38A4 SLC38A6 SLC39A11 SLC45A4 SLC5A6 SLC71A2 SLC71A3P SLC7A5
SLC8A1 SLC9A8 SLC9A9 SLCO2A1 SLCO3A1 SLF1 SLIT3 SMAD2 SMAD3 SMARCA1 SMARCA4 SMC4 SMCHD1 SMCO4 SMG1P5 SMG5 SMG6 SMIM43 SMPD4 SMPD4BP SMURF1 SMYD3 SMYD4 SNAI2 SNAI3-AS1
SNAP29 SNCAIP SND1 SNED1 SNORD43 SNPH SNTB1 SNTG2 SNX1 SNX18 SNX27 SNX29 SOCS1 SPAG9 SPATA2 SPC24 SPDL1 SPECC1 SPECC1L SPECC1L-ADORA2A SPEG SPHKAP SPIDR SPRED1 SPTLC3
SRBD1 SREBF2 SRM SRPK2 SRPX SRRM1 SRSF10 SRSF7 SSBP2 SSBP4 SSH1 SSH2 ST3GAL2 ST6GALNAC3 ST7-OT3 ST7-OT4 STAG1 STAG2 STAG3L5P STAG3L5P-PVRIG2P-PILRB STAM2 STC2 STIL STIM1 STIMATE
STIMATE-MUSTN1 STK10 STK17B STK3 STK32B STK32C STK33 STK40 STOML1 STRA6 STX16 STX16-NPEPL1 STX18-AS1 STX7 STX8 STXBP5 STXBP6 SUCLG2 SUGP2 SUN2 SUPT3H SURF4 SWI5 SYNJ2 SYTL4
SZT2 TACR1 TAF1 TAF10 TAF1C TAF5 TAF5L TAFA3 TAFA5 TANC1 TANC2 TANGO6 TAOK1 TAPT1-AS1 TATDN3 TAX1BP1 TBC1D16 TBC1D19 TBC1D22A TBC1D24 TBC1D5 TBC1D9B TBCD TBCK TBL1X
TBX2 TBX2-AS1 TBX3 TBX5 TCEA2 TCEANC TCF12 TCF19 TCF7 TCF7L1 TCFL5 TCIM TECPR1 TEDC1 TEDC2 TEF TEKT4P2 TENM2 TENM3 TENM4 TENT4A TENT5B TENT5C TET3 TEX2
TEX22 TFB1M TFB2M TFCP2 TFDP1 THADA THAP11 THBS1 THOC1 THRA THSD4 THTPA TICRR TIGD5 TIMM10 TIMM21 TIMM22 TK2 TLCD4 TLCD4-RWDD3 TLK1 TLK2 TLN2 TMCC1 TMEM106C
TMEM117 TMEM120B TMEM121 TMEM147-AS1 TMEM161B-DT TMEM168 TMEM175 TMEM203 TMEM237 TMEM245 TMEM260 TMEM263 TMEM38B TMEM39A TMEM45A TMEM47 TMEM50B TMEM63A TMEM80 TMEM9B-AS1 TMPO-AS1 TMTC1 TMX1 TNC TNFRSF12A
TNFRSF19 TNKS TNRC6A TNRC6C TNS1 TNS3 TOM1L2 TOMM22 TONSL TOP2A TOP6BL TOPBP1 TOX TPCN2 TPGS1 TPM1 TPM4 TPST1 TPST2 TPTEP1 TPX2 TRAF2 TRAF3 TRAF3IP2-AS1 TRAIP
TRAPPC12 TRAPPC9 TRDMT1 TREX2 TRHDE TRIM44 TRIM66 TRIO TRIP11 TRIP13 TRMT2B TRMU TRNP1 TRPC3 TSC22D2 TSEN2 TSEN54 TSG101 TSHZ2 TSHZ3 TSNARE1 TSPOAP1 TSR2 TSR3 TTC27
TTC28 TTC31 TTC7A TTC7B TTI1 TTLL11 TTLL12 TTLL5 TTTY14 TTYH3 TUB TUBB6 TUBGCP3 TULP4 TUSC1 TWIST1 TWIST2 TWSG1 TXNDC11 TXNDC12 UACA UBAC2 UBE2C UBE2D4 UBE2E3
UBE2J2 UBE2O UBE3A UBFD1 UBN2 UBP1 UBR5 UBR7 UBXN2B UEVLD UFD1 UGDH-AS1 UGGT2 UMAD1 UNC5B UQCRFS1 URI1 USP1 USP12 USP13 USP24 USP28 USP3 USP30 USP34
USP35 USP48 UTP20 UTP23 UTY VAC14 VASH1 VASN VAT1L VAV2 VDR VGLL3 VKORC1L1 VMAC VOPP1 VPS13A VPS13D VPS45 VPS54 VRK1 VTI1A VWA8 WAC WASF3 WASHC5
WDHD1 WDPCP WDR20 WDR27 WDR3 WDR4 WDR53 WDR62 WDR7 WDR70 WDR75 WDR76 WDR90 WDTC1 WEE1 WNT2 WNT2B WNT5B WTIP WWOX WWP1 XPO1 XPO4 XPOT XRCC2
XRCC3 XRRA1 XTBD1 XXYLT1 XYLB XYLT1 YEATS2 YIPF2 ZBED8 ZBTB12 ZBTB14 ZBTB3 ZBTB44 ZBTB47 ZC3H12B ZDHHC1 ZDHHC16 ZDHHC2 ZDHHC3 ZDHHC8 ZEB1 ZFAND3 ZFAND4 ZFAND6 ZFHX3-AS1
ZFP14 ZFP36L2 ZFP91 ZFYVE21 ZFYVE28 ZGRF1 ZIK1 ZMYM4 ZMYND19 ZNF112 ZNF12 ZNF136 ZNF184 ZNF256 ZNF273 ZNF277 ZNF333 ZNF354C ZNF367 ZNF429 ZNF445 ZNF469 ZNF474 ZNF501 ZNF512B
ZNF518A ZNF518B ZNF519 ZNF530 ZNF536 ZNF540 ZNF551 ZNF555 ZNF565 ZNF571-AS1 ZNF575 ZNF594-DT ZNF599 ZNF605 ZNF608 ZNF613 ZNF619 ZNF623 ZNF644 ZNF652 ZNF684 ZNF695 ZNF70 ZNF710 ZNF718
ZNF736 ZNF767P ZNF77 ZNF793 ZNF805 ZNF839 ZNF862 ZNF888 ZNRF3 ZRANB3 ZRSR2 ZSWIM5 ZSWIM6 ZSWIM7 ZSWIM9 ZWINT ZYG11B ZZEF1 ZZZ3
